Silenced gene: HS6ST1
Species: Homo sapiens
Database: CM4AI KOLF21J CRISPRi Gene Perturbation Atlas, Harmonizome

Up-regulated genes (258):
SLC6A12, PCDHGA2, PARM1, NPAP1, CLDN2, CCR6, SP100, EDN1, MYL4, ADAMTS8, NUDCD2, ACKR1, ADRA1B, DQX1, PROC, TSLP, KHDC3L, LOC124903317, SMCO3, RGCC, ATP6V0D2, PSORS1C2, SLC5A1, SLC4A1, TEKT2,
ASB7, SLC26A1, ACY3, LYZ, ALDOB, KY, C10orf53, GNG5B, HTR4, DNASE1L2, CYP7A1, IRAK1, MAGED4, MEIG1, SIGLEC15, MEP1A, ESR1, PTGER4, CTBP1, MAP3K19, GOLGA8K, S100G, SCAF8, CDHR5, ZNF705G,
PTPN20, MCM4, INA, SLC22A10, UTS2, SLC25A41, SPINK7, TREH, CRABP1, POTEF, UMODL1, C6orf118, FAM90A26, COMMD5, SERPINB4, CFAP54, BEX1, RTL8A, UBE2I, B3GNT5, ALB, MYH13, NIT2, PIGM, BIRC6,
ZNF467, CPB2, CST7, AQP6, GRXCR2, RTN4R, TNFRSF19, LOC102724877, PLA2G2C, SPDYC, SERPINA10, OIT3, CAPN7, SVEP1, SLC5A2, LITAFD, IL9R, ACER1, ZAR1, GSTM4, YWHAG, TG, MYSM1, SHLD1, TAS1R1,
HARS1, GJA3, PF4V1, GFRAL, SLC2A2, OTOP2, ARL5B, FFAR1, NEUROD2, OXT, ALOXE3, ZC3H12D, DRD1, C2CD4A, RMI2, LRRC63, GIP, GALP, TAFA3, NFIL3, NLRP7, ADAT3, XKR3, CYP4F8, FETUB,
TLR5, SMIM43, MYEOV, GJC1, FLACC1, HCRTR1, CKAP4, RANGRF, CARD14, WFDC1, ZACN, AGR3, GMFG, SMYD1, RNASE6, SLC2A12, STON2, LAPTM5, EDDM13, BANF2, FSD2, FAM131A, DMP1, ZNF362, SPRR2A,
DPEP2, ARL5C, CALHM3, DOCK8, RNF17, KCNA6, MTFMT, TMEM100, HPD, ARHGEF25, H2BC10, KCNK4, GNA15, MLLT3, NUTM2B, LRRC36, MGAT4C, HSPB9, TP53BP2, C22orf31, ZNF124, SPATA3, C1orf146, NLRP6, TMEM176B,
COXFA4L3, TBPL2, SLURP2, EZHIP, MAGED4B, DUXB, ATOH1, ABR, ELOVL2, INHBB, PATE2, BTNL2, DMRTB1, CCR3, ZNF16, SDF4, OR3A3, CD300LF, OR8J1, TENT5A, ADORA2A, NXF2B, NCF2, KIAA1671, OR2L2,
FBXO11, BCL10, FAM177A1, RP1, SERGEF, RPS6KA6, SAMD5, HS3ST6, COL5A2, RGPD4, CTXN2, TBC1D28, VCX, PRB4, SIRPB1, ZNF534, ATF7IP, ISL2, PMP2, ZAP70, DOK7, TYRP1, DLX5, ARMH2, ANXA6,
SMCO1, GJA1, NXPE2, CR1, PROB1, FDXACB1, SPR, TRIM29, FAM240A, CXorf58, CCDC197, CCDC13, KLHL33, OR13G1, PTPN7, CFAP141, RGS21, ZNF132, CCDC27, SSX3, CBY2, C10orf90, TRIM55, DENND2B, NRAS,
KCNE4, TMEM132E, ACOT1, OR2T8, POLD3, RNF150, NUPR1, COP1
